Gene list: KDM-103
Species: Homo sapiens
Database: Harmonizome dataset LINCS L1000 CMAP Chemical Perturbation Consensus Signatures
Set type: small molecule perturbation
Association: gene-small molecule associations by differential expression of gene following small molecule perturbation
Measurement: gene expression by L1000 assay

Increased expression (3):
NYNRIN, ARSL, NPDC1

Decreased expression (7):
DFFB SCN9A PSMD4 NFKBIB USP13 CCT4 ANKRD36BP2
